Organism: Homo sapiens
Source: CM4AI KOLF21J CRISPRi Gene Perturbation Atlas, Harmonizome

Up-regulated genes (212):
KCNMB2, RAB44, NT5DC4, LVRN, SLC22A16, TCN1, BIRC3, PRR5L, PTGER2, ALDH1L1, SCEL, ODAPH, OPCML, GHITM, DRC1, BARX2, TPPP2, AMH, EIF3H, P2RY13, LOC124902436, KCNK4, KCNK3, SCNN1B, ZDHHC20,
ANXA13, SLC9C2, TBPL2, SERPINB4, C1GALT1C1L, CHI3L2, FOXS1, ANKRD55, ISLR2, CCNB3, COX8C, ICAM5, LRRC14, SCGB1A1, CLDN12, IL17B, CD300LF, SPRR2G, CH25H, U2AF1, KCNN2, METTL6, FABP9, LMOD3, LCT,
ROBO4, H2AC25, PPP3CC, SNAI2, PRRT1B, USP27X, CCDC177, MAB21L2, CMPK2, GRP, DNALI1, EMX2, EVI2B, AANAT, SSMEM1, TBC1D3I, TRIM31, CARNS1, MCF2, GOLGA6L7, GPR52, TARP, SCN2B, C3AR1, SCN10A,
ABCC12, OCM, RIIAD1, LPAR5, EXOC1L, OASL, DNASE1L2, RAX, CLEC4D, C10orf105, CNR2, KIAA0319L, GPRC5A, TARM1, MPST, MST1, OOSP3, SHISA8, SERF2, RFX6, ACVRL1, LRRC28, KCNA5, OR2A25, ZC3H12D,
TREML1, GPRC6A, CCR3, VAX2, FUT5, PMIS2, CD5, C11orf91, PLEK2, TRH, CYP4Z1, PRDM9, OPALIN, RASGRF2, PET100, CHIC1, SLC39A4, PSD2, RPE, NCF1, TCEA3, FSBP, AMDHD1, TMEM204, SLC33A1,
IFNE, TMEM132E, MPV17, SLC39A5, TEX12, NKX2-6, CIMAP2, NEU4, SLC36A3, SYNE3, GPAT2, CDRT15L2, BCL2L15, MBD3L3, ANXA2R, FIGNL1, SPDYC, AATF, APOL6, KYNU, GBP6, TMEM223, FGR, TFCP2, IRX3,
ASB17, GOLGA6C, SRARP, CD200R1, PDCD5, FBLN7, UGT1A8, MUCL3, HTR6, COMMD6, ERMARD, CPS1, SQOR, ERICH3, IDH2, BCL2A1, LRATD1, TAT, NT5E, SERP2, CA6, LTB4R2, GABRA5, ABCC11, IRF1,
EXOC3L1, IMPG1, SMC2, CPLX4, G2E3, UNC93A, GABRR1, THY1, MUC22, PPDPFL, SLC22A9, PASD1, UCP3, MAGEA11, CYP11A1, CIMIP2B, CLEC17A, CCDC198, TF, OSR1, OR56A5, MILR1, IHO1, TPPP3, DCT,
EDDM3A, TBX3, CDH20, ARGLU1, SLC51B, MORC1, TPD52L2, GNL1, GABRR2, SNRPD2, GGACT, AXDND1

Silenced gene: AGFG1
